Organism: Homo sapiens
Source: Harmonizome dataset CM4AI KOLF21J CRISPRi Gene Perturbation Atlas
Set type: gene perturbation
Association: gene-gene perturbation associations by differential expression of gene A following perturbation of gene B
Measurement: gene expression by RNA-seq

Increased expression (252):
HHEX, CX3CL1, TXNDC8, TRIM15, CD160, TM4SF1, DPEP2, RIMBP2, PDZD9, PAX2, RSPO1, NANOS3, CABP4, GPR52, HBA2, PDILT, MS4A6E, PIGZ, GJA3, FAM187B, CD6, SELPLG, SLC6A1, SLC6A2, SLC30A4,
FABP2, SSTR5, HMX1, NMUR1, ALDH8A1, LEP, PCDHGA11, METTL21C, GPT, APOA1, APOA5, ZC3H11B, MRC1, SULT6B1, HBB, TRPV2, TRPV5, NCKAP1L, OR2AJ1, LCN12, ZNF324, TTLL8, CX3CR1, COPZ2, LONRF3,
CLNK, DRC5, TERB1, CBLIF, SMIM41, ALDOB, ROPN1L, MYH6, FMO2, SAG, MIOX, TSPAN8, TMEM273, GARIN6, CPHXL, EPCIP, IRF2-DT, CIMAP1C, SRARP, H4C15, SPAAR, RHEX, SMIM43, CFAP73, CLEC20A,
TSPAN1, SYT15, MS4A5, ADGRG1, SIM2, CYP3A4, CALCA, CLDN9, PCDHB12, ARL5C, OAS2, IL12RB1, OR5H6, GZMM, PDE1B, PIWIL1, ASIC4, WNT9B, GDF7, LRRC71, PLEK2, PABPC1L2B, OOSP1, SPAG4, CDK5R2,
SPDYC, HDC, HHLA2, CLDN34, SEC14L3, KRT13, CYBB, TCF21, TMIGD3, C20orf144, TMIGD2, CDRT15L2, SPATA9, ACKR2, C5AR2, NUTM2B, EPX, CRYBA1, MORN5, SCN3A, VWA3B, CAGE1, MAB21L2, FATE1, OTC,
POF1B, CSTA, CRYBB3, GP2, KLF4, WFDC6, TCEA3, MR1, ARHGAP20, AKR1B10, SPINK9, KCNK4, SH2D4B, EBF3, TFAP2D, SLC7A4, SHISA3, HMGB4, PSMA8, GOLGA8R, GOLGA8T, OR52N2, EIF4E1B, MZB1, IL10RA,
ST18, TTC34, PPP1R3E, CHIA, CFB, PHOX2A, SPDYE2B, GPRC5D, GOLGA8O, SMPD1, PENK, DAND5, SLITRK1, LST1, SIGLEC11, PPEF2, VAV1, INSM1, LCP2, INCA1, OTP, GCM1, LRRC24, JHY, BCL2L2,
TXNDC11, UBAP1, LRRC3, KCTD9, DELE1, PHF20L1, MYOM1, KCND1, TNNI3K, GPRASP1, HLA-DPA1, ZNF492, SSH2, ANK2, MRPS34, ENOSF1, RAB29, KCTD10, PPP2R2C, COL9A3, UCP3, CASS4, NUP88, MSL2, ZNF559,
PPAT, LIMCH1, UBE2V2, HCFC2, TUBB1, RABL2B, MXD3, BUD13, SYNGR3, ZNF786, OR9Q1, TLDC2, UBR2, CEP43, ZNF223, RTN4R, GALNT14, TMEM200A, ZNF891, ZNF318, JKAMP, LTV1, B3GNT7, REL, TSPAN5,
PSMF1, B4GALNT4, EVL, SSR2, DTWD2, ATP2A3, PRPF31, CIAPIN1, SLC35H1, DCC, C2orf81, TCIRG1, SPATC1, DOCK9, EPS8L2, PPP4C, APAF1, KCTD17, COL4A4, PHACTR4, AP4S1, HAS3, PCOLCE2, NAT10, SMAD6,
SPDYA, RPL27

Decreased expression (125):
GNG5B, MYZAP, PPP4R4, OTX1, TGM2, PRIMA1, KCNJ10, GDNF, GH2, SCN3B, ZFP69B, G0S2, KHDC3L, GNAT2, SLC39A4, SLC49A3, OPRM1, CAPN3, ACE2, FPGS, GDA, PVRIG, CPED1, AKAP3, JOSD2,
GPR162, PCDHGB4, RSPH10B2, CXCR4, ITGB3, CTSF, TEKT5, ZBTB7B, ART1, ITGA11, CXXC4, HAP1, DNAAF3, HLA-DMA, SF3A3, NAALADL1, ABCB5, IMMT, SNCA, BANK1, CRYZL1, MDN1, RDH13, ASPSCR1, ANKRD49,
NXT1, COG1, OTUB2, MINK1, RGPD6, PCDHGA1, PRRC2C, NOMO1, CDK5R1, NDUFB4, HELZ, ICOSLG, MED24, ZGPAT, CNNM1, PCTP, FBF1, EIF3A, PLEKHA4, RASL11B, ATP5F1A, AP2A2, SLC66A1, GALNT2, TSNAXIP1,
ETFBKMT, APOM, TMEM213, DCDC2B, HILPDA, BTN3A1, SLCO2A1, SLC22A31, ZBTB34, RPS19BP1, XRCC4, PIN1, PTK2, FAM13C, GPHA2, TSPAN10, KRTAP5-11, CASP2, RPAP2, CEP152, KCNAB1, GPC5, PLK3, QSER1, CD200,
AKAP1, SYNJ2BP, PROCA1, LMAN2L, PAFAH1B1, CRACR2B, ARB2A, MAGI2, NKIRAS1, H2BC18, LDAF1, XRCC6, HLA-DPB1, POFUT1, DNHD1, GNG7, ZDHHC16, GNL3L, PRKN, CMTM4, TNFRSF13C, MEMO1, GLIPR1, SYDE1, ANKS1A

Gene list: DERL3
derlin 3. The protein encoded by this gene belongs to the derlin family, and resides in the endoplasmic reticulum (ER). Proteins that are unfolded or misfolded in the ER must be refolded or degraded to maintain the homeostasis of the ER. This protein appears to be involved in the degradation of misfolded glycoproteins in the ER. Several alternatively spliced transcript variants encoding different isoforms have been identified for this gene. [provided by RefSeq, Oct 2008] (NCBI Entrez Gene Database, 91319)
